# Th17 Presence Cd28 Costimulation GSE110097 1

Organism: Homo sapiens
Source: Enrichr library RNAseq Automatic GEO Signatures Human
Set type: genes differentially expressed between conditions of a GEO RNA-seq study

Up-regulated or higher (250):
AACS, ABCG1, ADAP1, ADNP2, AHR, AIF1, AKIP1, ALCAM, ALDOC, ANGPTL6, ANK2, ANO7, ANXA1, AP3M2, ARB2BP, ARG2, ARHGAP18, ARRDC4, ASCC1, ASIC1, ASXL2, B3GNT2, BAIAP2L1, BCAN, BLVRA,
BST2, BTBD3, C19orf38, C20orf96, C3AR1, C4orf33, C5orf34, CA9, CALCRL, CALD1, CAMK2B, CCDC6, CD72, CD8B, CD8B2, CEP57, CHEK2, CHMP4C, CIAO2AP2, CLDN12, CLIC4, CMPK2, COL27A1, COLGALT2, CORO1B,
CREB3L2, CREM, CSAG3, CTLA4, CYB5R2, CYP51A1, DAPP1, DDIT4, DHRS2, DOK4, DSG2, DUSP10, DYNC2LI1, DZIP1L, ECHDC3, EIF2AK2, EIF2AK4, EIF4ENIF1, ELOVL6, ESD, ETFB, FADS1, FADS2, FAM162A, FNBP1,
FRRS1, GBE1, GCHFR, GCNT2, GFI1, GMPR, GNAO1, GNG2, GSDME, H1-0, H2AJ, HADH, HAUS4, HDX, HECW2, HERC6, HEYL, HNF1B, HRH2, IDH2, IFI27, IFI44, IFI44L, IFI6, IFIT1,
IFITM2, IGFBP2, IGSF3, IL18R1, IL21R, ILDR2, ITM2C, JDP2, JUND, JUP, KCTD21, KIAA1217, KIAA1671, KLK1, LACTB, LAP3, LIMA1, LINC03040, LST1, LY6E, MASTL, MATN4, MBIP, MCCC1, MCOLN2,
MGRN1, MID1IP1, MKX, MT3, MX1, MYO1B, MYO1D, NCKIPSD, NCOA7, NEDD9, NEMP1, NEXN, NIPSNAP1, NREP, NRN1, NSMCE1, NTRK1, OAS1, OAS3, OSBPL10, P2RY11, P4HA1, P4HA2, PAK1, PALD1,
PAPSS1, PARP2, PAX5, PCK2, PCYT1B, PDCD1, PDE4A, PDLIM7, PFKFB4, PGK1, PGM1, PHGDH, PIGV, PIP5K1B, PLA2G4A, PLB1, PLCH1, PLEK2, PLEKHA7, PLEKHG1, PLEKHH1, PLPP1, PLSCR1, PPFIA4, PPFIBP1,
PPIL3, PRPSAP2, PRR5L, PTGES3P2, PTGFRN, PTGS2, RAB11FIP1, RAB33A, RAB8B, RAB9A, RASGRP3, RBM47, RBPJL, RFC1, RMI2, RP11-111F5.5, RTKN, RTL8B, SAMSN1, SEPTIN8, SGMS2, SIAH2, SIT1, SLA2, SLC25A23,
SLC25A44, SLC9A7, SMC1B, SNX10, SOAT2, SREBF1, SRGAP2, STAM, STAP1, STAP2, STARD4, SYDE1, SYTL3, TDRD7, TFG, TLR6, TLR7, TMEM135, TMEM139, TMEM198, TNFSF10, TNFSF13, TNFSF15, TNFSF8, TRAK1,
TRIM25, TRIP6, TTF1, TUBA1A, UACA, UBD, UBE2E1, UGDH, UNC13B, USP18, USP28, VEGFA, VEZT, WASF1, WDR54, ZBTB7B, ZNF165, ZNF334, ZNF560, ZNF788P, ZNF821, ZNF860, ZNF90, ZNF93, ZSCAN31

Down-regulated or lower (250):
ABHD3, ABTB1, ADAM1A, ADCY10P1, ADCY7, AMIGO1, AMN1, ANK3, ANKK1, APOL3, AQP3, ARHGAP45, ARHGEF11, ARMH1, ARRDC2, ARRDC5, ARSA, ATP6V1G1, B3GALT2, BCL11B, BCL9L, BRD3OS, BTN3A1, BTN3A2, BTN3A3,
C11orf21, CCDC69, CD244, CDC25B, CEACAM4, CELF6, CENATAC, CERK, CERS3, CH17-385C13.2, CH507-9B2.1, CHMP7, CHPF2, CITED2, CLIP4, CLK4, CRTC1, CSGALNACT1, CTB-133G6.1, CTC-479C5.12, CTC1, CTSA, CTSD, CUX1, DAZAP2,
DBH, DET1, DRC8, EDAR, EDN1, EFHC2, EIF4A2, ELK3, EOMES, EPHA4, ESPN, FAM169A, FBF1, FBLN5, FBRSL1, FBXO21, FBXW8, FCMR, FGF9, FHIT, GDF10, GIMAP1, GIMAP5, GIMAP7, GOLGA8S,
GPLD1, GPRASP1, GTF2IP4, GTSF1L, GZMK, HABP4, HCG4P11, HEMK2, HERC1, HLA-DOA, HLA-F, HSPBAP1, IDUA, IER5L, IFFO1, IKZF3, IL24, IL6R, IL7R, ISCU, ITFG2, ITGA6, ITSN2, KAT2B, KCNK7,
KDM5D, KLF2, KLK4, KPNA1, KRT2, KRT72, KRT73, LAMP1, LAT, LBH, LIME1, LIPT1, LLGL2, LRRN2, LUC7L, MAN1C1, MAN2A2, MAN2B2, MAP3K3, MAST3, MBTPS1, MC1R, MDM4, MEGF6, MFGE8,
MSL3, MTERF4, MXD4, MXRA8, NAGPA, NAIP, NBEA, NBPF20, NBPF26, NELL2, NGRN, NLRC5, NOG, NOSIP, NR1D2, NR3C2, NRIP2, NSUN5P1, NTSR1, NUAK2, OGFOD3, OSTM1, P2RY8, PHF1, PHKB,
PIK3IP1, PILRB, PINK1, PITPNM1, PLEC, PLEKHA1, PLIN4, POMGNT1, POU6F1, PPP6R2, PTCH1, RAB11FIP3, RABEP2, RALGPS1, RAP2B, RASGRP2, RFFL, RGMB, RIPOR2, RNF175, RP11-564A8.8, RP11-57K17.1, RP11-6L6.2, RP11-761N21.2, RP4-583P15.14,
RP4-635E18.9, RPS6KA5, RSAD1, S1PR4, SAMD3, SAMHD1, SAP30L, SBF1, SCARB2, SCART1, SCML1, SCN8A, SECISBP2, SELPLG, SETD1B, SH3PXD2A, SH3RF3, SIRPB1, SKI, SLC12A7, SLC12A9, SLC13A4, SLC26A1, SLC26A11, SLC7A6,
SMPD1, SNED1, SNX29, SOD1P3, SOX8, SPNS1, STAG3L5P, STK38, STMN3, STXBP5, TADA2B, TBC1D20, TC2N, TCEANC, TECPR1, TEPSIN, TGFBR2, THRA, TMEM117, TMEM150A, TMEM50B, TNFRSF14, TNFRSF25, TRAM2, TRAPPC14,
TRBV12-5, TRBV6-4, TRIB2, TSPAN14, TSPAN17, TSPAN32, TULP4, ULK3, UNKL, VSIG4, WDR45, WDR97, WNT7A, ZBTB18, ZBTB40, ZCCHC12, ZFP36, ZFTRAF1, ZGPAT, ZMYND11, ZNF276, ZNF33B, ZNF540, ZNF641, ZNF652

Study: GSE110097
